BA-02-RI19_0.1uM
Homo sapiens, Harmonizome dataset NIBR DRUG-seq U2OS MoA Box Gene Expression Profiles

Dose=0.1uM, Sitagliptin, DP-IV) Inhibitors;DPP-IV;Dipeptidyl Peptidase IV (CD26 targeting DPP4 (Novartis, 4369359)

Link: https://pubchem.ncbi.nlm.nih.gov/compound/4369359
Set type: drug perturbation
Association: gene-drug perturbation associations by differential expression of gene following drug perturbation
Measurement: gene expression by RNA-seq

Increased expression (20):
- PPDPF (pancreatic progenitor cell differentiation and proliferation factor)
- SH3BP4 (SH3 domain binding protein 4)
- RPL18A (ribosomal protein L18a)
- RPL35 (ribosomal protein L35)
- LSM7 (LSM7 homolog, U6 small nuclear RNA and mRNA degradation associated)
- C19orf33 (chromosome 19 open reading frame 33)
- RPL11 (ribosomal protein L11)
- RBM3 (RNA binding motif protein 3)
- MYL6 (myosin light chain 6)
- RPS13 (ribosomal protein S13)
- KCNN4 (potassium calcium-activated channel subfamily N member 4)
- RPL31 (ribosomal protein L31)
- S100A2 (S100 calcium binding protein A2)
- TMSB4X (thymosin beta 4 X-linked)
- RPS29 (ribosomal protein S29)
- RPS21 (ribosomal protein S21)
- CRYAB (crystallin alpha B)
- RPL36 (ribosomal protein L36)
- TNNI3 (troponin I3, cardiac type)
- RPL27A (ribosomal protein L27a)

Decreased expression (8):
PDHA1, CAMK2N2, ZNF32, ZFYVE1, P4HB, GNL1, STAMBP, SLC66A2
